Set: TOX3 OE human GSE57856 sample 2605
Species: Homo sapiens
Database: Enrichr library Gene Perturbations from GEO
Study: GSE57856
Set type: genes differentially expressed after knockdown, knockout, mutation or overexpression of the named gene
Resource: http://www.ncbi.nlm.nih.gov/geo/

Up-regulated or higher (337):
MCM7 MT1HL1 TGFBI H2BC14 MPLKIP H2BC7 ITPR1 CRYBA2 KPNA2 SLC38A2 PRICKLE2 TSPAN1 TUBBP5 P4HA2 KRT4 GLB1 SULF2 TOP2A MUCL1 DHFR H2AC20 LOC613037 RGPD1 SKA2 CXCR4
NR4A2 KLK6 DSP PTGES CCNE2 MTA2 NDRG1 IFNL2 HNRNPAB ZFP36L2 ALDH1B1 DNAAF2 APOBEC3B IFNL3 HSPA5 TRIB1 H2AZ1 PIP5K1A LAMP1 H4C15 CCNP HSP90B1 GRN ADRM1 NEMP1
BMI1 PRKCSH MKI67 CKS1B MCM3 CD109 RFWD3 SLC7A5P2 GLUL CCDC85C LOC101927770 GPX2 ZHX2 BTG2 PRC1 IER3 H2BC9 PDIA6 RPL13AP5 MT1A PEPD HAT1 EEF1G CXCL10 KLF10
ALG8 KHK H1-4 ATP2A2 CCNB2 VTN MT1X PTBP1 LYPD3 LGMN OTX1 PGRMC1 WWTR1 MT1H RPL7 H2AC21 VTCN1 HOXD1 MT2A SLC16A10 GNG3 NBPF20 FAXC MT1M HNRNPA1L2
SNAI1 ARL6IP1 HMGCS2 ALYREF H4C4 AURKA NR4A1 SATB2 CCN2 RPL30 BRIP1 HNRNPA1P33 NCAPD2 MCM4 UBE2T ZFP36L1 ITGB5 CXCL2 RPL5 BHLHE41 SEMA4C CTSV RGPD3 ELAPOR1 MASTL
NBPF10 FUS AMZ2P1 EHF RGPD2 CD24 NBPF1 H3C11 CAV1 ATP6AP2 NUSAP1 H4C14 TPX2 RNA18S5 WAC GSTM3 SLC4A2 EZH2 HBA1 LRRC58 SCARNA7 CCNG1 H2BC20P GCSH CYP2S1
PRIMA1 OTOP2 PRR11 SSBP3 LAPTM4A DEPDC1 CDH5 HSPA2 TOX3 EIF5 FN1 SMAGP BHLHE40 DLX2 ATAD2 MT1L SCNN1A FLJ45248 SH3KBP1 CALM2 ADCY3 THBS1 RPP25 TM9SF2 BMP7
H3P6 NUCLEOLIN TLE3 CBX5 TMCC3 TSEN54 RPL39 TMPO PDE4DIP DNAJB11 CSE1L RPL13AP20 KIF22 TK1 CDSN ATP2A3 ESRP1 EGR2 FANCI SMG1P3 PHOSPHO1 SLC43A2 RAD21 SAT1 YWHAZ
DIO3 HYOU1 HES1 RRM2 MT1DP CCNA2 ID2 CENPN CBX3 TFAP2C LOC1720 CYP24A1 NPIPA1 NFKBIA TUBA1B NPIPB3 AMD1 ALDH3B2 CLU ATP1A1 SLC16A6 H2AX H2AC7 AREG TAP1
RGPD6 DNPEP TCP11L2 H19 MT1B LIPH H3C2 NPC2 LITAF POLR2H RGPD8 IL17RB PSME2 TGIF1 CANX MYC TUBA4A ZNF765 CTSA TBX3 LOC399491 ITM2C H1-5 ANKRD36C H2AC16
H3C7 ALDH3A1 C1QL1 TFDP1 CRCT1 PAQR4 CASTOR2 BCOR SLC25A5 TMUB1 H4C3 SSPN DCLRE1B REEP4 GNS RPS3 PTMA MT1G ZNF217 GATA6 TNRC18 PGD PLK1 HLA-A PDIA3
SMG1P2 RUMY4 PKD1P1 SATB1 BDKRB2 TUBB SOX9 DDR1 DONSON TMEM63C LOC285847 EFHD1 DNAJC22 RACGAP1 BZW1 H3C13 TBX2 RPLP0 HMCES GPRC5A HNRNPA1P10 DUSP1 LRRC15 NPIPB5 HSP90AB1
STX11 IFNL1 MYBL2 CERS4 CAMK2N1 GINS2 DEK SMC4 CDC20 F7 RFC4 FLNA GINS1 ECE1 ULBP1 DLX1 ANLN PABPC3 PTGES3 MARCKSL1 TMBIM6 ASF1B SGK1 UBC SERPINB9
PLPPR1 H4C6 TFAP2A DDX41 BCAS1 EXOSC1 PPM1D KMT5A TFF1 DENND2C ESCO2 AK4

Down-regulated or lower (263):
PPP3CA, AGR2, TC2N, ENPP1, CYB5A, RXRA, SSBP2, LDLR, CTSD, GFRA1, DNMBP, SMIM14, ELOVL6, PTP4A2, MED13L, LGALS3, SOX2, MAN1A1, MIR622, CDKN1A, ATOX1, WSB2, KAT2B, KIF5B, PPP1R3C,
ANAPC15, CSTB, YWHAG, RDX, LDOC1, SQSTM1, GNB1, ITGB4, ADCY1, TSPAN13, ACTN4, MUC1, SPTSSB, ABHD11, LCP1, KRT8, OTUB1, HSPB1, NMD3, CBX6, MGST1, GLCCI1, MPZL3, S100A11, TXNIP,
S100A10, FLRT3, PLP2, MAGED1, SELENOT, PIAS3, GSR, PARP4, AKR1C3, TMEM54, TM7SF2, GNG10, MAGED2, REEP5, MAP6D1, TSKU, CAPNS1, LXN, F8A1, DDIT4, ANXA1, PFN1, SLC2A1, EEIG1, MAL2,
IDH1, GATA3, CRIP2, CRABP2, CYRIA, SACK1B, NAGK, ENO1, CA2, NDUFAF3, IRS1, MRPS34, KDM5B, LSS, LACTB, EZR, SLC39A6, TMSB10, GDI1, PATZ1, G6PD, DSCAM, KRT18, ERMP1, LURAP1L,
GDPD3, CEP15, NHERF1, ARL6IP5, KYNU, TRAPPC1, MYOF, TRIM16, CRISP3, NUTF2, MID2, SHISA5, KRT19, TMEM64, CYB5R3, RAB1B, LGALS1, TMSB4XP6, FUT8, EEIG2, RHOD, NPEPPS, LARP1, CSRP1, SEMA3C,
CD99, MTPN, CCNI, SLC25A29, HK1, CRYBG1, ANKRD50, AHR, SCUBE2, TMOD3, PIK3R3, AKR1C2, UPK3BL1, ACTG1, EDF1, PACS1, ARHGAP35, AP1S1, NT5C2, EMP2, DCPH1, PRRT3, MAPK3, ATP6AP1, TPBG,
CAB39, DDX17, PAPSS2, LOXL1, UPK3B, FAM120A, SYNJ2BP, RAB15, MPZL2, CHMP2A, ANO6, EPS15L1, DYRK2, SYTL2, PEX11B, SLC12A2, MDK, FBXL5, OSR2, XBP1, TNFRSF12A, APBB2, SLFN5, HID1, NXNL2,
SLITRK6, TAF10, ALCAM, DENND2D, ATP5MC1, ADGRG1, SNX17, CLDN3, IDS, TAF9B, CYP1A1, IFITM10, CCDC6, IGFBP2, FIGN, SELENBP1, STC1, PPDPF, BAG3, PCP4, ARPC1B, FAM89B, TIMP1, ME1, JUP,
H4C8, PRSS23, PFN2, NQO1, CLIC1, MLPH, LPP, BNIP3, ST3GAL5, GDF15, SGCB, TRPS1, PERP, FAM241A, SH3GLB2, B3GALNT1, SCCPDH, UBA1, HIF1A, GRHL2, EVL, USP25, ASCL1, RAB27B, TMC4,
CA12, LDHA, NR2F2, ABAT, FBP1, SH3BGRL, ACTG2, TBC1D9, FXYD3, HK2, RAB31, PAK2, TSPAN15, FOXO3B, SLC44A2, CERS2, LYPD6B, GARS1, UCP2, PLEKHB1, SHTN1, FAM174B, OGDH, SLC44A1, RHOC,
H2BC21, ECH1, MYL6, ATP9A, INPP4B, VAT1, PMP22, RTL8B, SLC9A7, UGDH, AP2M1, AKR1C1, RAB14
